Gene set: fenoprofen-4274
Species: Homo sapiens
Database: Harmonizome dataset CMAP Signatures of Differentially Expressed Genes for Small Molecules
Set type: small molecule perturbation
Association: gene-small molecule associations by differential expression of gene following small molecule perturbation
Measurement: gene expression by microarray

Increased expression (97):
- PMFBP1 (polyamine modulated factor 1 binding protein 1)
- COL6A1 (collagen type VI alpha 1 chain)
- HOXA6 (homeobox A6)
- MAPRE3 (microtubule associated protein RP/EB family member 3)
- TAL1 (TAL bHLH transcription factor 1, erythroid differentiation factor)
- HSF1 (heat shock transcription factor 1)
- TRA (T cell receptor alpha locus)
- PTMS (parathymosin)
- FBXO41 (F-box protein 41)
- CST4 (cystatin S)
- MAPK7 (mitogen-activated protein kinase 7)
- EXPH5 (exophilin 5)
- CD74 (CD74 molecule)
- TRIM25 (tripartite motif containing 25)
- TFEC (transcription factor EC)
- KIF22 (kinesin family member 22)
- MCF2L (MCF.2 cell line derived transforming sequence like)
- LSS (lanosterol synthase)
- PAX8 (paired box 8)
- KLK7 (kallikrein related peptidase 7)
- SORBS3 (sorbin and SH3 domain containing 3)
- MEF2D (myocyte enhancer factor 2D)
- GGT1 (gamma-glutamyltransferase 1)
- DGCR2 (DiGeorge syndrome critical region gene 2)
- MEGF8 (multiple EGF like domains 8)
- CLDN8 (claudin 8)
- HECW1 (HECT, C2 and WW domain containing E3 ubiquitin protein ligase 1)
- FUT6 (fucosyltransferase 6)
- ASTN1 (astrotactin 1)
- PRB1 (proline rich protein BstNI subfamily 1)
- ARHGDIA (Rho GDP dissociation inhibitor alpha)
- LINC00312 (long independently transcribed non-coding RNA 312)
- HSPG2 (heparan sulfate proteoglycan 2)
- CHRNA2 (cholinergic receptor nicotinic alpha 2 subunit)
- PCDHA5 (protocadherin alpha 5)
- NUCB1 (nucleobindin 1)
- NFKBIB (NFKB inhibitor beta)
- DOK4 (docking protein 4)
- TLN1 (talin 1)
- TTLL1 (TTL family tubulin polyglutamylase complex subunit L1)
- CRP (C-reactive protein)
- RPL23AP53 (ribosomal protein L23a pseudogene 53)
- IRF2BP1 (interferon regulatory factor 2 binding protein 1)
- RRAGD (Ras related GTP binding D)
- OSBP2 (oxysterol binding protein 2)
- IL32 (interleukin 32)
- CYP4F8 (cytochrome P450 family 4 subfamily F member 8)
- SBNO2 (strawberry notch homolog 2)
- H2AX (H2A.X variant histone)
- ERG28 (ergosterol biosynthesis 28 homolog)
- WNT3 (Wnt family member 3)
- LAD1 (ladinin 1)
- ATAT1 (alpha tubulin acetyltransferase 1)
- MC1R (melanocortin 1 receptor)
- CLCN4 (Cl-/H+ antiporter 4)
- TNKS (tankyrase)
- ATN1 (atrophin 1)
- CD6 (CD6 molecule)
- CEBPA (CCAAT enhancer binding protein alpha)
- MMP14 (matrix metallopeptidase 14)
- PAX2 (paired box 2)
- MINK1 (misshapen like kinase 1)
- TRIM3 (tripartite motif containing 3)
- A4GNT (alpha-1,4-N-acetylglucosaminyltransferase)
- ZFHX3 (zinc finger homeobox 3)
- PKP3 (plakophilin 3)
- FBXW10B (F-box and WD repeat domain containing 10B)
- TAPT1 (transmembrane anterior posterior transformation 1)
- CNPPD1 (cyclin Pas1/PHO80 domain containing 1)
- LRP1 (LDL receptor related protein 1)
- PXN (paxillin)
- GPR15 (G protein-coupled receptor 15)
- ARHGAP33 (Rho GTPase activating protein 33)
- PHLDA1 (pleckstrin homology like domain family A member 1)
- PROZ (protein Z, vitamin K dependent plasma glycoprotein)
- RETREG1 (reticulophagy regulator 1)
- NIPAL2 (NIPA like domain containing 2)
- TRIM49 (tripartite motif containing 49)
- GPNMB (glycoprotein nmb)
- FBXO40 (F-box protein 40)
- PBX1 (PBX homeobox 1)
- SLC2A11 (solute carrier family 2 member 11)
- ZIM2 (zinc finger imprinted 2)
- MNMIP1 (manchette microtubule inner protein 1)
- BAIAP3 (BAI1 associated protein 3)
- MBD2 (methyl-CpG binding domain protein 2)
- CD40 (CD40 molecule)
- MVB12B (multivesicular body subunit 12B)
- IQCK (IQ motif containing K)
- ZNF609 (zinc finger protein 609)
- FGFR1 (fibroblast growth factor receptor 1)
- RNASE2 (ribonuclease A family member 2)
- GFER (growth factor, augmenter of liver regeneration)
- IRF4 (interferon regulatory factor 4)
- GGTLC1 (gamma-glutamyltransferase light chain 1)
- YES1 (YES proto-oncogene 1, Src family tyrosine kinase)
- HMGA1 (high mobility group AT-hook 1)

Decreased expression (97):
- A1CF (APOBEC1 complementation factor)
- ABHD3 (abhydrolase domain containing 3, phospholipase)
- AGO4 (argonaute RISC component 4)
- AP1AR (adaptor related protein complex 1 associated regulatory protein)
- APOBEC3B (apolipoprotein B mRNA editing enzyme catalytic subunit 3B)
- ARHGAP24 (Rho GTPase activating protein 24)
- BICD1 (BICD cargo adaptor 1)
- CMKLR2 (chemerin chemokine-like receptor 2)
- CXCL6 (C-X-C motif chemokine ligand 6)
- DAPP1 (dual adaptor of phosphotyrosine and 3-phosphoinositides 1)
- DDX6 (DEAD-box helicase 6)
- DENND5B (DENN domain containing 5B)
- DEPDC1 (DEP domain containing 1)
- DNAJC24 (DnaJ heat shock protein family (Hsp40) member C24)
- DRC4 (dynein regulatory complex subunit 4)
- EIF2S3 (eukaryotic translation initiation factor 2 subunit gamma)
- ERAP2 (endoplasmic reticulum aminopeptidase 2)
- ETNK2 (ethanolamine kinase 2)
- FAIM (Fas apoptotic inhibitory molecule)
- FAM169A (family with sequence similarity 169 member A)
- FAM204A (family with sequence similarity 204 member A)
- FBXL4 (F-box and leucine rich repeat protein 4)
- FBXW7 (F-box and WD repeat domain containing 7)
- GABPA (GA binding protein transcription factor subunit alpha)
- GAR1 (GAR1 ribonucleoprotein)
- GATC (glutamyl-tRNA amidotransferase subunit C)
- GINS4 (GINS complex subunit 4)
- GLDC (glycine decarboxylase)
- GPALPP1 (GPALPP motifs containing 1)
- GPATCH2L (G-patch domain containing 2 like)
- GSTCD (glutathione S-transferase C-terminal domain containing)
- H1-3 (H1.3 linker histone, cluster member)
- H1-4 (H1.4 linker histone, cluster member)
- H4C3 (H4 clustered histone 3)
- IER3IP1 (immediate early response 3 interacting protein 1)
- IFI6 (interferon alpha inducible protein 6)
- IFIT2 (interferon induced protein with tetratricopeptide repeats 2)
- IFT81 (intraflagellar transport 81)
- IL33 (interleukin 33)
- KLHL36 (kelch like family member 36)
- KRABD4 (KRAB domain containing 4)
- LYPLA1 (lysophospholipase 1)
- MAGEA6 (MAGE family member A6)
- MAGOHB (mago homolog B, exon junction complex subunit)
- MANEA (mannosidase endo-alpha)
- METTL16 (methyltransferase 16, RNA N6-adenosine)
- MGC12488
- MIS12 (MIS12 kinetochore complex component)
- MIS18BP1 (MIS18 binding protein 1)
- MTR (5-methyltetrahydrofolate-homocysteine methyltransferase)
- NABP1 (nucleic acid binding protein 1)
- NEAT1 (nuclear paraspeckle assembly transcript 1)
- NFAT5 (nuclear factor of activated T cells 5)
- NT5DC3 (5'-nucleotidase domain containing 3)
- PDE12 (phosphodiesterase 12)
- PDZD2 (PDZ domain containing 2)
- PDZK1 (PDZ domain containing 1)
- PHF14 (PHD finger protein 14)
- PIGZ (phosphatidylinositol glycan anchor biosynthesis class Z (Gwada blood group))
- PLCG2 (phospholipase C gamma 2)
- PMCH (pro-melanin concentrating hormone)
- POLR1F (RNA polymerase I subunit F)
- PRKAB2 (protein kinase AMP-activated non-catalytic subunit beta 2)
- PTK6 (protein tyrosine kinase 6)
- RBBP5 (RB binding protein 5, histone lysine methyltransferase complex subunit)
- SERINC5 (serine incorporator 5)
- SLC16A7 (solute carrier family 16 member 7)
- SLC4A1AP (solute carrier family 4 member 1 adaptor protein)
- SLC9A8 (solute carrier family 9 member A8)
- SMG1 (SMG1 nonsense mediated mRNA decay associated PI3K related kinase)
- SNX10 (sorting nexin 10)
- SNX16 (sorting nexin 16)
- SPATS2 (spermatogenesis associated serine rich 2)
- SPIDR (scaffold protein involved in DNA repair)
- STIL (STIL centriolar assembly protein)
- SUZ12P1 (SUZ12 pseudogene 1)
- TAF15 (TATA-box binding protein associated factor 15)
- TANC2 (tetratricopeptide repeat, ankyrin repeat and coiled-coil containing 2)
- TEAD1 (TEA domain transcription factor 1)
- THAP1 (THAP domain containing 1)
- TM6SF1 (transmembrane 6 superfamily member 1)
- TM7SF3 (transmembrane 7 superfamily member 3)
- TMEM209 (transmembrane protein 209)
- TMSB15A (thymosin beta 15A)
- USP36 (ubiquitin specific peptidase 36)
- WDR25 (WD repeat domain 25)
- WDR43 (WD repeat domain 43)
- WNT10B (Wnt family member 10B)
- XPNPEP3 (X-prolyl aminopeptidase 3)
- ZBTB3 (zinc finger and BTB domain containing 3)
- ZBTB38 (zinc finger and BTB domain containing 38)
- ZC3H4 (zinc finger CCCH-type containing 4)
- ZDHHC14 (zDHHC palmitoyltransferase 14)
- ZNF215 (zinc finger protein 215)
- ZNF529 (zinc finger protein 529)
- ZNF623 (zinc finger protein 623)
- ZNF652 (zinc finger protein 652)
